Set: Salsolinol
Species: Homo sapiens
Database: Enrichr library LINCS L1000 Chem Pert Consensus Sigs
Set type: genes differentially expressed after treatment with a drug or compound
Resource: https://maayanlab.cloud/sigcom-lincs/#/Download

Up-regulated or higher (241):
S100A14, ESR1, FXYD2, APOA2, CRP, FGF13, CALR, SPON2, TOP2A, CEACAM8, PLA2G12A, HSPA2, AREG, CRABP2, PDZK1IP1, F12, DEFB1, HMGA1, CLEC11A, NEUROD1, STC1, TSPYL4, SLC35E2B, PFN2, TUBA4A,
CYTL1, LDB2, OGDHL, EFHD1, STXBP2, AZU1, RAPGEF5, DIRAS2, GRIA2, CA2, RGCC, IL32, RHCG, RNASE2, PRPF4, SALL1, TRPS1, WWP1, RCAN2, SLC3A1, UGT2B17, PRAME, SERPINB2, CD38, NBEA,
GATM, ZNF91, RACGAP1, HGD, CCL4, NEO1, S100A12, NCALD, QRSL1, MYRIP, SGPP1, RAB25, TFPI2, PLAC8, LYPD3, AMOTL2, SNX10, RUVBL1, FABP1, ANGPT2, COL6A1, OPN3, CLC, COL4A5, CENPE,
PBLD, PPL, UGT2B15, TLE5, GRB7, S100A7, FGFR3, RRM2, AHSG, TFAP2C, NRN1, C9, BEX1, FRZB, TNFRSF11B, XPO7, SCGB1D2, APOM, EREG, CTSG, ZNF529, RBM12B, PLK2, ADCY9, TDO2,
PRG2, ADGRF5, CYP2C8, ADCY1, CLPX, NPTX1, AQP3, MTA1, MS4A3, NELL2, CDH1, PBK, CALM3, GRB14, CELSR2, BEX4, MDC1, CA11, NID2, PDE4B, TRIB2, IGLL1, NDRG2, PRR7, MEIS1,
CLIC3, WNT5A, NETO2, KRT16, CXCL1, GOLGA8A, TMEM177, MCM4, MYBL1, KRT15, ALB, CRIP2, BEX3, KLHL21, MNDA, NT5DC2, SERPINA1, RAPGEF2, MAVS, BMI1, APOBEC3B, GPD1L, RRS1, GPR37, ITIH3,
S100A9, MMD, ZDHHC4, CITED2, SUV39H1, APOB, LAPTM4B, VAMP8, CRISP3, ST6GAL1, TSPAN7, MMP9, ARG1, CENPB, RNASE3, GPSM2, USP6NL, TYRP1, ORC1, SPRED2, NAV2, ACSM3, FGB, ITGA4, SERPINA6,
PLCL1, SLC39A8, PTCH1, ENPEP, S100A8, ADH5, PI3, GPM6A, IGFBP1, ZNF318, MAZ, PPP2R5E, RBMX, KMO, UBQLN2, VTCN1, CXCL9, ALDOB, WASF1, GPRASP1, SCGB2A1, WEE1, ALDH8A1, SESN1, LEF1,
DEFA4, COL6A2, IRS1, ZDHHC11, CCL8, CDKN2C, GABRP, AGRN, TRIM9, ID1, CAMK2N1, NOVA1, TNC, TENT5C, LSM5, ADGRG6, HIC2, SYNGR3, PIEZO1, SERPINI1, POLG2, ELANE, ATP6V1B1, REEP1, EXT1,
ZNF512B, COCH, CHN2, PLEKHF2, JCHAIN, FCGBP, PERP, GRAMD1C, CKB, CDC7, ARNT2, RNF167, OLFM4, ARHGAP29, NCAN, TFR2

Down-regulated or lower (248):
ABHD4, ACACA, ACAT2, ACSL3, ACTA2, ACTC1, ADGRE5, ADIPOQ, AGPAT2, AKAP12, AKR1C1, AKR1C2, AKR1C3, ALCAM, ALDH1A3, ALDH2, ANXA3, ATF3, ATP9A, AXL, BAD, BPIFA1, BST2, C2CD2, CALCA,
CALU, CAMK1, CAVIN3, CCDC86, CCND2, CD52, CD9, CD99, CDH2, CDK2AP2, CDK7, CDKN1A, CEMIP, CFH, CHIC2, CHRDL1, CIB1, CIDEC, CILP, CLEC7A, COG5, COL10A1, COMP, CREB3L2, CRISPLD2,
CSRP2, CSTB, CTSE, CXCL13, CYB561, CYP1B1, DAB2, DAPK1, DDB1, DDIT4, DDR2, DEPP1, DHCR24, DHCR7, DHDDS, DHRS3, DNAJB6, DNAJB9, DPYSL2, DPYSL3, DSE, E2F2, EIF1AY, EIF4EBP1, ELN,
ELOVL5, EMP1, EPHB2, ERGIC2, F3, FABP4, FADS1, FADS2, FADS3, FAR2, FBN1, FERMT1, FERMT2, FHL1, FUCA1, GADD45B, GATA6, GFPT2, GLS, GMPR, GPRC5A, GSTP1, HAT1, HBEGF, HERPUD1,
HLA-DPB1, HMOX1, HNMT, HS3ST2, HSD17B12, HSPA14, HTR3A, IDI1, IFI16, IFI27, IFI44, IFI44L, IFI6, IFITM1, IGF1, IGFBP6, IL1A, IL1R1, INHBA, INSIG1, IRF7, ITGAV, ITPR3, JAM2, KCNN4,
KCNQ1, KCTD12, KDELR3, KDM3A, KDM5D, KLF6, KRT7, LAMB3, LDLR, LGALS1, LGALS8, LIMS1, LOX, LPL, LPP, LPXN, LRRC49, LY96, MAFF, MAP1LC3B, MBD2, ME1, MEIS2, MFAP2, MFAP5,
MGP, MICAL2, MN1, MS4A6A, MSMB, MSMO1, MTHFD2, MX1, MX2, MYBPC1, MYH11, MYOF, NANS, NEBL, NEK7, NLRP1, NPC1, NPC2, NQO1, NUPR1, OPTN, OSBPL8, PARVA, PCP4, PDGFRL,
PDIA4, PDXK, PGC, PIK3C2A, PKP2, PLA2G2A, PLAT, PLIN1, PLOD2, PLTP, POPDC3, POSTN, PRELP, PRKCD, PSAP, PTGIS, PYROXD1, QKI, RAMP1, REEP5, RETSAT, RPS4Y1, RPS6KA1, RPS6KA2, RRP8,
SASH3, SC5D, SCD, SCGB1A1, SERPINE1, SFRP4, SFTPA2, SFTPB, SFTPC, SH3TC1, SKP1, SLC1A4, SLC2A10, SLC35G2, SLC7A11, SMCO4, SNX7, SPARC, SPOCK1, SRGN, SRPX2, STX3, SULF1, TACC1, TAGLN,
TCAF1, THBS2, TIMM9, TIMP3, TLR4, TMEM123, TMEM135, TMEM47, TNNC1, TNNT1, TPM2, TRIM22, TSC22D3, TSPAN1, TSPAN8, UFM1, VCAN, VIM, VPS35, WWTR1, YME1L1, ZBTB35, ZDHHC6
